Organism: Homo sapiens
Source: DSigDB
Evidence: expression signature from Connectivity Map microarrays

Down in HL60 cells (1):
WSB1

Up in MCF7 cells (2):
- CCNE2 (cyclin E2)
- ZNF652 (zinc finger protein 652)

Compound: ticarcillin
